# CBLC

Organism: Homo sapiens
Source: Harmonizome dataset CM4AI KOLF21J CRISPRi Gene Perturbation Atlas
Set type: gene perturbation
Association: gene-gene perturbation associations by differential expression of gene A following perturbation of gene B
Measurement: gene expression by RNA-seq

Cbl proto-oncogene C, E3 ubiquitin protein ligase. This gene encodes a member of the Cbl family of E3 ubiquitin ligases. Cbl proteins play important roles in cell signaling through the ubiquitination and subsequent downregulation of tyrosine kinases. Expression of this gene may be restricted to epithelial cells, and alternatively spliced transcript variants encoding multiple isoforms have been observed for this gene. [provided by RefSeq, Feb 2012] (NCBI Entrez Gene Database, 23624)

Increased expression (214):
TMEM86A, SMPX, OR2A1, RLN1, GCOM1, MAGIX, UTS2B, TEX12, HGD, THPO, NKD2, P2RY13, RP1, CLEC2A, PPEF2, ALOX15B, LEP, GOLGA8T, TLDC2, UGT1A8, PGBDF, CCL5, AADACL3, PCDHB6, OR10A4,
SIRPB2, AZGP1, ZNF467, CHRD, GPR151, SOX18, TMEM176A, ASB12, RSPO1, CLCF1, SP5, ASGR2, CAPS, PRDM12, TAS2R13, ATOH1, HORMAD1, NPIPA8, F2, TNS4, TMEM217, C1orf141, GNAT3, HAS1, GPR22,
SSTR5, GYPB, FCGR1A, LRTM3, TRPC7, ABCC12, ASB5, OR51M1, IMPG2, OSTN, WDR93, NPIPB8, MYH6, BCL11A, PCDHGA9, SPATA31H1, OR52P1, H3C3, H2BW2, GSTT4, ELOA2, CFAP141, LBHD2, CELA2A, GLIPR1L2,
FAM153A, SLC22A11, TAS2R3, FAM187B, CD274, SOX1, UCN, SLC26A7, PVRIG, ATP13A5, LIPJ, CCR7, C1QTNF9, KLRF2, SH3TC1, NHLRC4, C1orf162, LDHAL6B, TLE6, DUXB, LAIR1, CRYBA1, PHOSPHO1, CRTAM, PLEKHS1,
SPRN, OR13A1, ITLN1, SUN3, ERP27, DDX6, OTOP2, MT1M, FGF10, GPBAR1, HK3, KLK2, KLK11, SMIM23, FRAT1, HHATL, HSD17B13, POF1B, RGS13, TMEM132D, TREH, APOC3, IL17REL, ALDH3B1, TRIM55,
CLEC18C, CYP26B1, SOSTDC1, CLCA4, APOL4, GBX1, HMGCS2, RAB7B, TEX29, ASCL2, ASCL3, ZC3H11B, APOA5, DMRTB1, NFE2, CFI, IGFN1, RBP4, TAS2R46, TAS2R42, KCNA7, APOL3, BCL2L15, APOL1, RGS4,
SNTN, TCAP, C10orf90, MOS, CCNI2, TAS2R43, PF4V1, SNAI2, TEX35, ATP1A2, C12orf42, NSG2, PCDHGB7, NOTO, BMPR1B, TPP1, CEP68, ARHGEF39, PVALEF, COLEC10, MRPL46, SPARC, PPP1R17, MAPKBP1, EHBP1L1,
SERF1B, FAM163A, ARAP2, RNF168, LHX2, COL11A2, PUSL1, ZNF831, ARMC12, HMGCLL1, SEL1L, PDGFB, FNBP1, TMEM25, ALOX12B, PHF19, LOC122539214, BPGM, RNF144B, PEX1, ZNF829, ZNF100, SLC8A1, LGI4, CDH24,
GLE1, REST, PRKAA1, RND1, IVD, TLE1, PHLDB2, YWHAQ, PM20D1, RMND1, CFAP251, OBI1, ZCCHC3, USP49

Decreased expression (101):
- PRICKLE3 (prickle planar cell polarity protein 3)
- HHAT (hedgehog acyltransferase)
- SYVN1 (synoviolin 1)
- PLK3 (polo like kinase 3)
- DENND6B (DENN domain containing 6B)
- CUBN (cubilin)
- SLC34A2 (solute carrier family 34 member 2)
- SCARA3 (scavenger receptor class A member 3)
- SAT2 (spermidine/spermine N1-acetyltransferase family member 2)
- PGLYRP1 (peptidoglycan recognition protein 1)
- PAQR4 (progestin and adipoQ receptor family member 4)
- ELMOD1 (ELMO domain containing 1)
- SLC28A1 (solute carrier family 28 member 1)
- ZNF648 (zinc finger protein 648)
- TMEM215 (transmembrane protein 215)
- PADI3 (peptidyl arginine deiminase 3)
- LRRC38 (leucine rich repeat containing 38)
- AGBL3 (AGBL carboxypeptidase 3)
- GAD1 (glutamate decarboxylase 1)
- FAM181B (family with sequence similarity 181 member B)
- SPX (spexin hormone)
- SPACA9 (sperm acrosome associated 9)
- NGEF (neuronal guanine nucleotide exchange factor)
- TRPA1 (transient receptor potential cation channel subfamily A member 1)
- TMEM179 (transmembrane protein 179)
- ACTL8 (actin like 8)
- FOLR1 (folate receptor alpha)
- TMEM240 (transmembrane protein 240)
- MSC (musculin)
- NAA15 (N-alpha-acetyltransferase 15, NatA auxiliary subunit)
- LOC124906010 (uncharacterized LOC124906010)
- AOC3 (amine oxidase copper containing 3)
- RUFY4 (RUN and FYVE domain containing 4)
- HPX (hemopexin)
- TSLP (thymic stromal lymphopoietin)
- CLRN1 (clarin 1)
- ZFP92 (ZFP92 zinc finger protein)
- SMIM18 (small integral membrane protein 18)
- GAGE10 (G antigen 10)
- ADGRD1 (adhesion G protein-coupled receptor D1)
- LMX1B (LIM homeobox transcription factor 1 beta)
- LRRK2 (leucine rich repeat kinase 2)
- INHA (inhibin subunit alpha)
- ACO1 (aconitase 1)
- CBLC (Cbl proto-oncogene C)
- ARFIP2 (ARF interacting protein 2)
- PCGF6 (polycomb group ring finger 6)
- C16orf54 (chromosome 16 open reading frame 54)
- RP1L1 (RP1 like 1)
- NCALD (neurocalcin delta)
- STK11IP (serine/threonine kinase 11 interacting protein)
- RPGRIP1L (RPGRIP1 like)
- STIM2 (stromal interaction molecule 2)
- RPL39 (ribosomal protein L39)
- FAM8A1 (family with sequence similarity 8 member A1)
- ATF7IP (activating transcription factor 7 interacting protein)
- VMAC (vimentin type intermediate filament associated coiled-coil protein)
- TMT1B (thiol methyltransferase 1B)
- HPCA (hippocalcin)
- TP73 (tumor protein p73)
- REC114 (REC114 meiotic recombination protein)
- NAP1L5 (nucleosome assembly protein 1 like 5)
- POLR2M (RNA polymerase II subunit M)
- RBM15B (RNA binding motif protein 15B)
- OXLD1 (oxidoreductase like domain containing 1)
- TADA2A (transcriptional adaptor 2A)
- OSTM1 (osteoclastogenesis associated transmembrane protein 1)
- AGL (amylo-alpha-1,6-glucosidase and 4-alpha-glucanotransferase)
- S100A11 (S100 calcium binding protein A11)
- GFPT2 (glutamine--fructose-6-phosphate transaminase 2)
- DOP1B (DOP1 leucine zipper like protein B)
- SNRPG (small nuclear ribonucleoprotein polypeptide G)
- SATB1 (SATB homeobox 1)
- CPAMD8 (C3 and PZP like alpha-2-macroglobulin domain containing 8)
- KLK8 (kallikrein related peptidase 8)
- VPS16 (VPS16 core subunit of CORVET and HOPS complexes)
- RASSF6 (Ras association domain family member 6)
- IGFBP3 (insulin like growth factor binding protein 3)
- HIPK4 (homeodomain interacting protein kinase 4)
- RFT1 (RFT1 glycolipid translocator homolog)
- SSH3 (slingshot protein phosphatase 3)
- CPAP (centrosome assembly and centriole elongation protein)
- ST14 (ST14 transmembrane serine protease matriptase)
- ALG14 (ALG14 UDP-N-acetylglucosaminyltransferase subunit)
- PRKDC (protein kinase, DNA-activated, catalytic subunit)
- MFGE8 (milk fat globule EGF and factor V/VIII domain containing)
- TRMT10C (tRNA methyltransferase 10C, mitochondrial RNase P subunit)
- GPSM1 (G protein signaling modulator 1)
- JARID2 (jumonji and AT-rich interaction domain containing 2)
- CD320 (CD320 molecule)
- EEF1A2 (eukaryotic translation elongation factor 1 alpha 2)
- KIAA0232 (KIAA0232)
- FOXL2NB (FOXL2 neighbor)
- LCAT (lecithin-cholesterol acyltransferase)
- ADAMTS18 (ADAM metallopeptidase with thrombospondin type 1 motif 18)
- AP5Z1 (adaptor related protein complex 5 subunit zeta 1)
- RECK (reversion inducing cysteine rich protein with kazal motifs)
- DYNLT5 (dynein light chain Tctex-type family member 5)
- CLPX (caseinolytic mitochondrial matrix peptidase chaperone subunit X)
- ZNF516 (zinc finger protein 516)
- MAOB (monoamine oxidase B)
